9hr 2,4-dinitrophenol
Rattus norvegicus, Enrichr library TG GATES 2020

Set type: genes differentially expressed in rat or human cells and tissues after a compound
Resource: https://toxico.nibiohn.go.jp/english/

Genes (596):
Acat2, Cenpk, Vcl, Slc39a11, Myc, Esrra, Stard13, Zfp955a, Veph1, Zfp568, Bdh1, Ciao2b, Vnn1, Fastkd5, Hnf4a, Ablim3, Sgf29, Zbtb20, LOC102553917, Lap3, Atp1b1, Psat1, Pygl, Dst, Rhof,
Afp, Acmsd, Ctsc, RT1-T24-4, Naa15, Uqcc4, Polr2d, Hint3, Cyp4f6, Cyp17a1, Fmo2, Kgd4, Cxcl12, Pfkfb1, Zbtb7b, Tmbim7, Klc4, Tgoln2, Fdps, Sphk2, Sult1e1, LOC102550246, C2cd2, Gde1, Thrsp,
Fgf1, Bnip3, Bzw2, Ctsl, Fpgt, Thnsl2, Igfbp2, Acaca, Timm9, Ablim1, Spa17, Hnf1a, Chordc1, Pls1, Maged2, Ptprf, Myorg, Hes6, Gpcpd1, Tmem131, Metap1d, Smim24, Nt5e, Dscc1, Afmid,
Cyp2f4, Mospd2, Tasor2, Rrp8, Slc4a7, Irak3, Igf2bp3, Orc4, Kctd6, Fggy, Ttc8, Dnajc14, Ddhd2, Adra1b, Ppm1k, Bphl, Plin5, Brix1, Retreg1, Colq, Ptdss2, Tfcp2, Acot3, Kti12, RT1-CE1,
Ap3m1, Smim19, Siah1, Lamtor3, Slc22a5, Zfp593, Adamts7, Sh3glb1, Phf12, Impa2, Cxcr4, Cgref1, Nifk, Aldoa, Slc25a23, Acss2, Cyp39a1, Rarb, Btbd1, Lrp5, Timm10, Mal2, Aspg, Gmfb, Tmem161b,
Ltv1, Tbl1x, Elovl5, Pcsk9, Gpt, Stat2, Slc35a5, Ccne2, Zfp367, Pxmp4, Edil3, Rbms1, Cyp2c22, Carhsp1, Idi1, Higd1a, Rrp7a, Vwa8, Plin3, Abhd6, Pdxp, Srrm2, Slc25a15, Shank2, C7h19orf25,
Nolc1, Mipol1, Vps13c, Cobl, Zfp385a, Slc17a3, Prim1, Glyctk, Ccng1, Maged1, Sod3, Lims2, Tor3a, Prkaa1, Ldhd, Rsad2, Lrif1, Slc13a4, Pnn, Ankrd37, Ugt2b34, Cdadc1, Tmco4, Nnmt, Fbxo5,
Utp15, Hao1, Cyth1, Kin, Ca2, Hsph1, Ash1l, Slc41a2, Dcaf13, Sfpq, C1h19orf33, LOC102550824, Aifm2, Eri2, Ubac1, Akap1, Mrps35, Atad3a, Trdmt1, Akirin1, C20h6orf136, Sik2, Fpgs, Sh2d4a, Tspyl4,
Nrbp2, LOC100911506, Card19, Fem1c, Slc4a4, Hccs, Nat8, Mcm5, Cdt1, Slco2a1, Cdk12, Inhbc, Hacl1, Sall1, Usp9x, Tmem106b, Rprd1b, Msmo1, Eif4ebp3, Rnf8, Srxn1, Cth, Slc17a1, Mcrip2, Plxna2,
Gtpbp4, Cpt2, Supt20h, Egr1, Scly, Nop58, Cidea, Ptprd, Nudt18, Fdft1, Nsdhl, Tmcc3, Oaf, Myl9, Ero1b, Rilpl2, Pmm2, Ifit1, Bcl2l11, Idh3a, Fdx2, Arl6ip1, Slc25a42, Gas5, Commd10,
Popdc2, Tom1l2, Slc41a3, Avpr1a, Zbtb48, Sirt3, Prelid3b, Fkbpl, Cyp4a3, Cxcl10, Ube2g2, Slc34a2, Slc16a10, Bkgd, Crat, Ppil4, Dhrs3, Tomm20, Pkp4, Riox1, Nudt6, Slc19a2, Ppcs, Ndst1, Stard4,
Baiap2, Fam149a, Coq8a, Tmem50b, Got1, Tmem38b, Cstf2t, Pstk, Cars1, Tomm5, Cetn2, Ostn, Foxa2, Ankh, Cpt1b, Pde4dip, Tmem53, Polr3f, Echdc1, Nat8f5, Acly, Dnajb1, Pla2g12a, Rangrf, Igtp,
Mapk14, Ca1, Cwc22, Fubp1, Uba7, Adipor2, Crebrf, Pald1, Tsc22d1, C8h11orf71, Cyp2a2, Lclat1, Amot, Timm17a, Dcaf6, Unc119b, U2surp, Dtl, Irf2bp2, Abcc2, Ncoa5, Sun2, Pnkd, Sbk1, METTL7A1,
LOC102551991, Nadk2, Golim4, Snx11, Cep152, Prmt2ip, Ppp1r14a, Acyp1, LOC100912606, Eif1b, E2f1, Trmt61a, Mrpl47, Urad, Rrs1, Ppdpf, Epha2, Usp38, Edrf1, Mvk, Lepr, Cul2, Cacnb2, Cyp4a1, Myo5b,
Bcl6b, Slco1a4, Ddx52, Gpr146, Slc2a5, ZFP750, Gas2, Blzf1, Dab2ip, Ppif, Stac3, Gnl2, Ranbp6, Ccl9, Timm21, Stk24, Caprin1, Dhcr7, Fbxo21, Ccnd1, Acot2, Ube2l6, Mcm3, Pts, Acbd6,
Zbtb11, Gucd1, Abhd16a, Crem, Gucy1b2, Parp14, Lrat, Lss, Zfp622, Procr, Polr3a, Abcb9, Nip7, Tkfc, Pnpla3, Nim1k, Gpatch4, Klhl25, Zscan26, Ifgga2l1, Mtx2, Pla1a, Acsl3, FAM177A, Ankrd17,
Gls2, Tmed3, Fads1, Ube2e1, Hs2st1, Miga2, Mx2, Pigy, Asl, Ddx60, Pex14, Bcar3, Klrg1, Slc25a20, Aig1, Tmed5, Ca14, Pcsk6, Nmd3, Lgals1, Osgin1, Extl1, Acot12, Hdhd3, Qrsl1,
Chpt1, Mis18a, Tcf19, Cyp26a1, Tcea3, Ociad2, Scnm1, Bet1l, Pla2g15, Iws1, Afg3l2, Ddx17, Nr2c1, Igfbp3, Ppm1l, Cyp2j4, Mki67, Tnfaip2, Mgat4b, Riok2, Por, Lyplal1, Abhd15, Gys2, Fasn,
Myo1b, Rnf170, Arhgef28, Ech1, Nkiras1, B4galnt1, Elovl2, Lcmt1, Them4, Kif21a, Edem1, Sqle, Thnsl1, Rhbdf1, Sidt1, Rpn1, Mtmr7, Ptpn3, Otud1, Pmm1, Etfrf1, Hectd1, Cav2, Slc35f6, Dlgap1,
Acot4, Mcm4, Ifit2, Dcun1d2, Irgq, Pus3, St3gal6, Mdh1, Timm8a1, Mx1, Mfsd2a, Psmb9, Lpl, Tp53i13, Nbn, Lpin1, Itpr1, Ccdc137, Adcy10, Cish, Fam32a, Itgav, Wipi1, Ifit3, Tmem185b,
Fkbp5, Mlycd, Gprc5c, Aldh1b1, RT1-S3, Igfals, Bfar, Lgalsl, Cdk7, Ppan, Xpnpep2, Rhot2, Olr59, Cryl1, Agpat2, Zfp143, Insig1, Hsd11b2, Uqcc1, Eif2b4, Isg15, Tmem97, Gadd45g, Lrrfip1, Slc35a4,
Plpbp, Aass, Isca1, Bag3, Zfp655, Aldh18a1, Pklr, Ca8, Sesn2, Lox, Cmtm6, Med7, Ppp2r2d, Zrsr2-ps1, Hsdl2, Aco2, Hexim1, Utp3, Ca3, Uspl1, Eci1, Fabp5, Ndufaf4, Mcm6, Kdm8,
Gabarapl1, Eef1e1, Polr1a, Ciapin1, Hdip1, Oma1, Elapor1, Hmgcs1, Alad, Pdzrn3, Nr1i2, Fitm2, Gps1, Cmip, Pmvk, Lias, Wasl, Fh, Trit1, LOC100912002, Slc9d1, Fads2, Flad1, Mmp14, Ddc,
Hspa1a, Pnpla8, Nrep, Fam117b, Mgme1, Serpinb9, Tmem9, Akr1c3, Cyp51, Stat3, Nfyb, Kbtbd4, Actg1, Bmf, Phf20l1, Lbp, Rfc2, Mvd, Cpt1a, Mat2a, Pex11a
